Organism: Homo sapiens
Source: Harmonizome dataset LINCS L1000 CMAP CRISPR Knockout Consensus Signatures
Set type: gene perturbation
Association: gene-gene associations by differential expression of gene A following perturbation of gene B
Measurement: gene expression by L1000 assay

Increased expression (250):
AMIGO2, HSPA1A, LSM5, TXNDC9, NVL, ISG15, PLAAT3, PAPSS2, KRT18, SLC38A1, GULP1, PFDN4, NNMT, TRIB3, WT1, RIN2, LIMCH1, CYP4B1, EZR, RFTN1, SLC30A1, GATA6, HOXD1, FBXO21, IFIT1,
HSPA6, PLXNB2, IFI27, MBOAT7, CTSA, CD55, GPRC5A, CTBP2, TIMP1, VAMP8, SST, PAWR, TFPI2, FAM13A, CAPG, AMOTL2, TRIM22, HTATIP2, NOTCH2NLA, RND3, IRF7, FLRT3, CLU, IER5, MX1,
IFIT3, SUPV3L1, SLC38A2, MYOF, SULT1C2, BASP1, ARHGAP29, TOX3, TGFBI, CITED2, CDKN1A, DEGS1, MICAL2, RBM47, ATP9A, ACD, PAEP, CST6, SRGN, TCTA, BST2, POLG2, ADIRF, SGK1, ALDH7A1,
ZNF239, TMSB15A, C4BPA, UTP14A, LDOC1, FTH1, ASNS, HOXD3, EXT1, SLC3A1, FIS1, THBS2, S100A11, CPT1A, L1CAM, PSMF1, LY6E, MOSPD1, XIC, NMNAT2, USP3, NR4A2, CCNG2, PHF20, IL7R,
DSTN, ZNF217, TRIM8, SHROOM2, USP15, ASB9, ASS1, RAPGEF5, PTGDS, SCGB1D2, RABEP2, CEP57, CNIH4, CXCL13, PTEN, S100A10, HAL, CNOT4, RAP1GAP2, TUFT1, DSE, AXL, PRSS21, ZMIZ1, RGS4,
EIF5B, PDGFC, GADD45A, TAF1D, VEGFA, COL11A1, ATF7IP, MACF1, HSPB8, TMEM131, SELENBP1, SOCS1, ARMCX6, TSC22D1, PLK2, ALCAM, PLA1A, ZNF544, S100A4, HEPH, SLC25A46, NR3C1, GAB2, NAV3, FOLR1,
CCDC68, KRT8, FGFR2, PGLS, SLC20A1, ADGRF5, CRIP1, ANXA4, ACVR1B, FKBP4, PLEKHB2, TFAP2C, RHOB, FZD2, PLEKHM1, VPS28, SPINK1, TFRC, ARNT2, SLC2A1, RNF11, IL1R1, NEFH, TOB1, IFIT2,
NPTX2, MIR22HG, CREBBP, SLC34A2, DNAJA1, DAP, PLIN2, BTG3, SCNM1, ECHDC3, IRF9, MFSD1, ST6GALNAC5, PRPS2, ADGRG6, DUSP3, IL13RA1, NUPR1, VNN1, GDF15, JPT1, CCNA2, FCN3, CHAC1, SLC16A5,
SOWAHC, TFEC, CHORDC1, ZMYND8, AIM2, SFTPB, ISYNA1, MX2, RPS6KA2, ALDH2, DNAJC12, SIDT2, PDE1A, POLR1B, WASHC4, CUX1, CDK2AP2, ZNF532, HAPLN1, IER2, ZBTB35, LIMS1, RUFY3, RGS2, KCTD12,
DNAJA3, MAGEA1, MVP, HMGN3, STAT6, QPRT, KLHL9, ITGAV, VPS35L, THSD7A, ARHGEF28, UVRAG, NEDD4L, STX6, MCL1, MNT, ITPRID2, SEC31A, PHTF2, PXDN, SCAF11, REST, SYNPO, FN1, OSBPL10

Decreased expression (249):
LTF, GABRP, FABP7, CXCL12, NRN1, KRT5, RARRES1, MYBPC1, LGR5, TCN1, SFRP1, BEX1, AK4, PTPRN2, CPVL, GATM, IFRD2, PLTP, GLUL, MSX1, S100A8, TSPYL5, PCDH9, SLC39A14, ALDH3A1,
KRT6A, H1-0, FHL1, LYN, S100A9, MEN1, MGP, SERPINB5, MMP7, KRT15, LCP1, CXCL14, AGAP1, F13A1, ACP6, NOVA1, ASCL1, SCD5, S100B, C1QA, GNAS, TIMM9, NTRK2, TNFAIP6, NDRG2,
EYA2, GALNT12, SPARCL1, STOM, CDH3, C1R, SELENOP, ITM2A, ZBTB38, PRDX4, MFHAS1, CEACAM5, F3, VSIG4, PITX1, UAP1, OLFM4, FMO2, KDELR1, FOXG1, DRC9, SUB1, CEACAM1, PRR7, SLC16A1,
IGFBP5, PRMT1, IVNS1ABP, TRIM29, CEACAM6, CD74, PRKAR2B, SLN, EPAS1, PDLIM3, LYVE1, ATP1A2, CD59, CXCL3, RFC5, NR1D2, ANK2, FOLR2, EFNB2, PLA2G2A, SDC2, PPP1R1A, EREG, TBC1D31, A2M,
PADI2, PKP1, TECR, CAPN6, AKAP12, CHST2, RCAN1, TTN, DLST, SORBS1, ITGA6, ACKR3, BCL2A1, TFF1, AOC1, PIK3R1, PRUNE2, THBS4, TFF3, LAPTM5, ANP32A, IDH2, AKAP1, TXNIP, GMDS,
S100P, PIPOX, FERMT2, FOXC1, NEBL, MTHFD1, S100A7, LGMN, ADD3, AKR1B10, PSRC1, COLEC12, SPRY1, TNC, GGH, PROM1, EMP1, TMEM260, MS4A4A, MARCHF3, PDE4DIP, CYP4F3, ACYP1, TMEM47, RAB27A,
INTS3, VAV3, CNTN1, TIMP4, RHOBTB3, RDX, SPATS2, SLC5A6, KRT6B, MME, ARHGEF6, SIPA1L1, SOD2, NRCAM, FABP4, DLGAP5, CALB1, ATP6V0E2, TMEM38B, ERAP2, OPHN1, ACTG2, C3, ACTA1, PLPBP,
ASPN, CASP10, ATP1A1, CD14, FGFBP1, CRYL1, GNL3, STK24, GPX2, PCSK1N, ICMT, PEG3, GRIA2, LY6D, PSMD3, GPM6B, LCN2, SH3GLB2, CDC14B, GFPT2, MNAT1, TMPRSS11E, PIP5K1B, LYZ, PCYOX1,
IPO5, BMAL2, BCL11B, SHOX2, PDP1, BATF3, FUS, MREG, TMEM176A, GPC3, KRT23, ENO2, CFLAR, DHDDS, CUEDC1, LYPLA1, CCNB2, NLGN4X, SEC14L2, FGFR3, SLC4A4, PLIN1, CDCA4, CFI, ITGB4,
ZDHHC6, PLN, GYPC, ROBO1, DPT, LRBA, CD163, TGFBR2, POLR2D, COL18A1, ANXA6, MOXD1, IL1RN, FCGBP, VDAC3, CTSS, SLA, POU4F1, RASGRP1, TPBG, ELP1, MTERF3, DES, TMEM45A

Set: ALPK1
alpha-kinase 1. This gene encodes an alpha kinase. Mice which were homozygous for disrupted copies of this gene exhibited coordination defects (PMID: 21208416). Multiple transcript variants encoding different isoforms have been found for this gene. [provided by RefSeq, Dec 2011] (NCBI Entrez Gene Database, 80216)
Link: https://ncbi.nlm.nih.gov/gene/80216
